# 9hr cisplatin

Organism: Rattus norvegicus
Source: Enrichr library TG GATES 2020
Set type: genes differentially expressed in rat or human cells and tissues after a compound
Resource: https://toxico.nibiohn.go.jp/english/

Genes (185):
Abtb3, Adamts7, Adgrv1, Adipor2, Adrm1, Afp, Akap7, Akr1c3, Alkbh1, Ammecr1l, Arb2a, Arhgap18, Arhgap26, Arhgef40, Arid4a, Arl13b, Arrdc3, Aspn, Atg10, Atg7, Atrnl1, Babam2, Bbs9, Bcar3, Bcas3,
C10h5orf15, Cacna1f, Cadps2, Cc2d2a, Ccnl2, Cdc42ep4, Chordc1, Clk1, Cmss1, Cnksr3, Colec12, Crebrf, Crem, Crot, Crppa, Cxcl9, Cyp17a1, Dact2, Dbr1, Ddit4, Ddx42, Dmxl1, Dnaaf10, Dnaaf9, Dpp6,
Ednrb, Enox2, Epb41, Epm2aip1, Exph5, Fam76b, Fam89a, Fars2, Fggy, Fhit, Focad, Foxa3, Fzd1, Gadl1, Gclc, Gfra1, Git2, Gpd2, Gpx2, Gramd4, Grem2, Gucy1b2, Haus6, Hes1, Hnrnpa2b1,
Hnrnpu, Hsph1, Hycc2, Ifnar2, Ip6k2, Isg15, Itpr1, Krt10, L3hypdh, Large1, Lig4, LOC100912031, LOC100912041, LOC100912093, LOC102547700, LOC102549203, LOC102553917, LOC102555400, Mafb, Map2k6, Mbp, Mcm6, Mettl15, Midn, Msi2,
Mx2, Nedd9, Nr0b2, Otud1, P2ry1, Pabpn1, Pcf11, Pclaf, Pde4b, Per3, Phlda3, Pik3c2g, Pnisr, Pnn, Polg2, Prkce, Prmt2ip, Qtman, Rab22a, Ranbp17, Rasd1, Rasd2, Rbl1, Rbm39, Rbm5,
Rgs16, Rps24, Rsad2, Rsrc1, Rsrp1, RT1-CE5, Rusc2, S100a6, Sall1, Scaper, Scfd2, Sebox, Sez6, Sgk1, Shcbp1, Slc22a23, Slc22a25, Slc25a10, Slc25a21, Slc25a25, Slc35d2, Slc39a11, Slc9a9, Sltm, Smyd3,
Sorl1, Spag9, Spc25, Srsf5, Stau2, Supt20h, Svil, Syne2, Synpo, Tgif1, Thoc5, Tln2, Tmem144, Tnfaip3, Top2a, Traf3ip2, Trak1, Trappc9, Tstd1, Tubb5, Ube2e1, Usp6nl, Veph1, Vps13b, Vxn,
Wsb1, Wwox, Xrcc4, Zfp451, Zfp703, Zfp758, Zfp874b, Zmym6, Znrf1, Zscan5b
